Organism: Homo sapiens
Source: Enrichr library Sciplex Drug Perturbation Signatures 2025
Set type: genes differentially expressed after treatment with a drug or compound
Resource: https://jaspar.elixir.no/

Up-regulated or higher (500):
ABCC1, ABCC3, ABCC4, ABTB2, ABTB3, ACACB, ACADVL, ACTN1, ACTN4, ADAMTS10, ADGRG6, AEN, AFF4, AGMO, AHNAK2, AKR1B1, AMIGO2, ANK3, ANO6, ANXA4, APLP1, APLP2, APP, APTX, ARHGAP18,
ARHGAP5, ARHGAP9, ARHGEF28, ARL4C, ARL6IP5, ATOSA, ATP1B1, ATP1B3, B4GALT1, BAX, BAZ2A, BBX, BCAR3, BCAS3, BCL2L1, BDNF, BICC1, BICD1, BLVRB, BMP1, BMPR1B, BNIP2, BOD1L1, BSG, BTBD9,
CACNA2D1, CADM2, CALR, CAMK1D, CAPN2, CAV2, CAVIN1, CBR4, CCDC146, CD109, CD151, CD44, CD63, CDC50A, CDK7, CDK8, CDR2, CEACAM6, CEMIP2, CERCAM, CFLAR, CHD9, CHGB, CHST11, CKAP4,
CLASP1, CLDN2, CLIP2, CLIP4, CLPTM1, CLU, CMTM8, CNNM1, CNTN1, COL4A5, COL5A2, COMT, CORO1C, COX20, CPEB2, CPEB4, CPLX2, CPPED1, CSAD, CST3, CSTPP1, CTSA, CTSB, CTSD, CXXC1,
CYFIP2, CYP24A1, DAAM1, DCAF5, DCBLD2, DCLK2, DENND1B, DHRS7B, DHX36, DIAPH2, DIP2B, DNAH14, DNAJC22, DNM3, DOCK4, DPYD, DPYSL2, DST, DTNB, DTX2, DUSP5, DYNC1LI2, ECE1, EEIG1, EEPD1,
EFR3B, EGFR, EGR1, EIF4A1, EIF4G3, EML2, ENSA, EPB41L4A, EPHX1, EPS8, ERBB2, ERC2, ERMP1, EXOC4, EXOC6B, FANCC, FAT1, FBN2, FBXL2, FBXL20, FCHSD2, FDPS, FEZ2, FGA, FGD6,
FGFR1, FN1, FNDC3B, FOCAD, FOSB, FOXP1, FRMD3, FRMD5, FRS2, GAB2, GALNT1, GALNT10, GAPVD1, GATAD2B, GCFC2, GDE1, GDF15, GINM1, GIPC1, GLG1, GLS2, GLYR1, GMCL1, GNAQ, GNB5,
GNPTAB, GNS, GOLGB1, GOLM1, GOLM2, GPAA1, GPC6, GPR107, GPX2, GRAMD1A, GRIN2B, GRN, H3-3B, HACD3, HDAC8, HDLBP, HEATR5A, HIBADH, HIF1A, HIP1, HOMER2, HOOK3, HPGD, HSD17B14, HSPG2,
IFNAR1, IGF2BP2, IGFBP4, IGFBP5, INPP4B, INVS, IRAK2, ITFG1, ITGA2, ITGA3, ITGA6, ITGAV, ITGB1, ITGB4, ITGB5, ITM2C, JUP, KIAA0319L, KIAA0930, KIF3C, KLF7, KLHL5, KTN1, LACTB2, LAMP2,
LHFPL2, LIMA1, LIMCH1, LIPH, LMAN2, LPP, LRP10, LTBP1, LTBR, LUZP1, MACF1, MACROD2, MAML2, MAML3, MAP1B, MAP3K1, MAP3K14, MAP3K2, MAPK8IP3, MATN2, MAVS, MBD5, MBNL1, MBOAT7, MDM2,
MEF2A, MEGF8, METAP2, MFGE8, MFHAS1, MGLL, MICAL2, MKLN1, MLEC, MMD, MMUT, MORC4, MPRIP, MRTFA, MSI2, MSN, MTMR9, MUSK, MYOF, N4BP2L2, NAA25, NAT8, NBEA, NBEAL1, NBR1,
NCEH1, NCKAP1, NEDD4, NEDD9, NFAT5, NFIA, NFKB1, NPLOC4, NQO1, NR3C1, NR6A1, NRCAM, NRG1, NRP2, NTN4, NUBPL, NUCB1, OLFM2, OPTN, ORAI2, OSBPL10, P3H4, PACS1, PAPPA, PAQR5,
PARD6B, PATJ, PCDH9, PCDHB16, PCM1, PCMTD1, PCNX2, PCSK1N, PCSK5, PCYOX1, PDGFD, PDLIM1, PERP, PFKFB3, PGM2L1, PGRMC2, PHLDB2, PIAS1, PIGL, PITPNC1, PLCB1, PLCB4, PLCD3, PLCXD3, PLEKHG2,
PLEKHH2, PLOD2, PLPP1, PLS3, PMEPA1, PON2, PPARG, PPFIBP1, PPIB, PPIP5K2, PPM1D, PPP3CA, PRAG1, PREPL, PRICKLE2, PRKD2, PRKN, PRNP, PRR14L, PRSS23, PRXL2A, PSME4, PTBP3, PTGES2, PTGR1,
PTGS2, PTPRA, PTPRF, PTPRJ, PTPRM, RAB1A, RAB3B, RABGAP1L, RAD51B, RAI14, RALGAPA2, RARRES1, RBMS1, RBMS2, REEP3, RELB, REV3L, RGS17, RHEB, RHOBTB1, RNF121, RNF145, RNF24, RPL18, RPL35A,
RPL37, RPLP2, RPS18, RPS19, RPS6, RRP1B, RSRC1, RSRC2, RTN4, S100A6, SCD, SEMA3C, SENP5, SERPINE1, SETBP1, SEZ6L2, SFMBT2, SFTPA2, SH3KBP1, SH3PXD2B, SHLD1, SIK2, SIL1, SIPA1L1, SLC17A5,
SLC20A2, SLC25A21, SLC2A13, SLC35B4, SLC35F3, SLC38A1, SLC38A2, SLC44A1, SLC4A7, SLC7A11, SLC7A5, SLC9A7, SLFN5, SMAD6, SMARCC1, SNAP25, SNX29, SNX4, SORT1, SOX4, SPAG1, SPECC1, SPINT2, SPPL2A, SQLE,
SQSTM1, SRGAP1, SSH2, ST8SIA4, STAM2, STAT1, STAT3, STRA6, STRBP, SUSD1, SYNJ2, SYT1, SYTL2, TANC2, TARS2, TAX1BP1, TBC1D4, TCP11L1, TGFB2, TGFBI, TGFBR1, TGIF1, TGOLN2, THSD7A, TIGAR,
TLK1, TM7SF3, TMBIM1, TMBIM6, TMCC1, TMEM106B, TMEM156, TMTC2, TMTC3, TNFSF15, TNS3, TNS4, TOM1L2, TP63, TPD52L1, TPM4, TRAM1, TRIM2, TRIP12, TSKU, TSPAN14, TTLL10, TUFM, TYW1B, UACA,
UBASH3B, UBE2H, UBL4A, UGDH, UTRN, VAC14, VEZT, VMP1, VOPP1, VPS13C, VPS41, WDFY3, WDPCP, WDR41, WNK1, WWTR1, XIAP, YAP1, ZBTB7A, ZFAND3, ZFHX3, ZFP36L1, ZKSCAN1, ZMYND8, ZNF43

Down-regulated or lower (500):
RALA, BRIP1, KIF21A, PPP6R3, GPR39, FBXW8, ACSL3, PDE10A, ABCD3, RBFOX2, NCAPG2, CTNNA1, CACNA1D, PAK4, ELF2, NDUFS5, ENO1, NT5C2, RSL1D1, JMJD1C, ARL15, PARP4, DIP2C, PTPN12, ASPM,
UBA2, ZNRF3, TMSB10, PPP2R3C, PAPOLA, SCN8A, RIN2, SLC12A2, TATDN1, PHACTR2, PA2G4, WDR62, SLC6A6, DOCK8, ADAR, HSPA5, CTBP2, BUB1, ZSWIM6, RRBP1, MED13, LIN9, PPP1R13B, CDC73, HNRNPC,
ATG10, MARK3, KLHL22, PDE8A, RPLP1, RAB11FIP1, STAU2, URI1, DBF4, TPM3, CASP9, RRM1, RPN2, CLTA, AKT3, FCGBP, FRMD4A, RPS16, TRIM28, SHANK2, RBM33, TUBB4B, MCM4, INTS1, AVL9,
CNOT2, KIFC3, AKR1C1, ACTR3, NFATC3, QSER1, CEP350, DGKG, TUBA1B, MGST1, RCN1, BIRC6, ASXL1, KIF1B, PIGF, MAGI3, SPATS2, RICTOR, PLD5, MTUS1, HECTD1, PELI2, RBM47, YWHAQ, PRPF3,
BRI3BP, AVPI1, ACTG1, KANSL1, TBC1D5, IRS2, SLC22A23, PDLIM5, DIS3L2, LRIF1, RPS2, GALNT14, BAZ1B, ADCY8, ATXN2, MTA3, RBM19, FUS, RPS7, GPATCH8, GLIS3, CNKSR3, RPTOR, CYB5B, RALY,
CCDC57, SIN3A, KLF13, CCND3, PCSK6, GAPDH, FTH1, EBF1, SMG1, SLC9A8, SP3, RALGPS2, APPBP2, PCBP2, LCORL, NCOA2, DDX56, PARN, KPNA2, IPO7, ZNF652, ADGRA3, PPP6C, MYCBP2, PIGU,
MUC5B, DLGAP5, SRSF4, RAPGEF1, SLC41A2, CCNYL1, ZFR, CRK, TNPO1, THRAP3, MYO18A, MCM8, TNRC18, TC2N, TBC1D22A, LUC7L, NCOR1, CD2AP, MRPS35, SLC39A11, COL26A1, TRAF3, DENND1A, MYO1D, CENPP,
KIF13B, KYNU, TKT, GFPT1, HM13, TACC2, OPHN1, USP36, EZH1, DSCAM, PDE7B, MYO1E, BCL2L13, GSTP1, SCAMP2, THADA, PFN1, AKAP13, RPS5, THSD4, GMDS, ACACA, DHDDS, CCDC91, GALM,
WWC1, ALDH2, SLC45A4, NOP58, HNRNPL, DUSP4, ECT2, FGB, YLPM1, YWHAE, AFTPH, WWP2, RPL15, CMSS1, USPL1, SPAG9, SPTBN1, IDE, PRKAA1, GPRC5A, SCMH1, PLEKHA5, CCDC138, LRRFIP1, ROCK1,
CLIP1, SBNO1, CDC27, TUBB, DHX29, DIAPH3, ANP32B, RNASE12, AKAP12, MSRB3, INO80, MIS18BP1, PIK3CB, USP9X, ZFP64, SMG6, GCLC, VCP, ASPH, TPI1, IGSF11, PRC1, FANCA, HSP90AB1, RPS29,
LRRC23, COBL, MYO10, LIMD1, MAP3K20, GOLGA2, BRCA1, METTL16, KRT18, ATAD2, NSD1, PPM1B, ST3GAL3, LRMDA, IGFBP3, WWOX, VPS72, SNRNP200, AKR1C2, PHLPP1, ELMO1, TBL1X, EML4, SEC31A, TXNRD1,
AGR2, ATXN1, SET, PDE1C, PHC3, NIPA1, PDXDC1, CSDE1, LONP2, UBAP2, ELOF1, FAM13A, DHX57, STIP1, ECPAS, PRELID2, PTPRG, RAB10, RPLP0, ATP2A2, DSTN, GTF3C1, RIC8B, KDM3B, ATL2,
AKR1B10, KIF18B, NEMP1, KRT81, NUP210, RHOA, ALDH1A1, PDE4D, SLC3A2, TRNP1, LPGAT1, NUCKS1, GPHN, NF1, MYO5A, ABCC2, ARHGAP12, VDAC2, AOPEP, PTK2, MRPS27, HJURP, USP34, SHTN1, PLA2G4A,
PHGDH, CCT7, GSPT1, TMEM120B, ALDH3A1, ARHGAP11B, RPS6KA3, DIAPH1, HMMR, ARHGDIA, PGK1, RPL8, UBE2D2, KCMF1, SUMF1, NCAPD2, PUM2, PABPC1, CMIP, PSMA7, SMIM44, EIF5AL1, ICE2, CYFIP1, PTGES3,
AGAP1, VTI1A, PUS7, GNPDA1, PRKCSH, MELK, FTL, RPS17, DHX9, PRKAG2, CENPF, SPTAN1, PRRC2B, TNPO3, CLNS1A, ZFAND6, KIF11, EIF3A, PSMF1, HSPD1, NEB, LLGL2, PDIA5, PACSIN2, MUC5AC,
AHCYL1, MAP4, ATM, ASH1L, EXT1, SUZ12, POLR2L, LRBA, EHBP1, MED13L, PLEC, PRKDC, FANCL, TCF7L2, RBBP7, H4C3, GSR, WWC3, FBXO11, ARRB1, SRPK2, EFNA5, PUM1, MTCL2, CCT4,
MKI67, GPS1, MLLT3, LASP1, FAM120A, EXOC6, CUL1, ANKRD17, TPM2, KRT7, UBE3C, PKM, TM4SF1, CSGALNACT1, MAPKAP1, DOCK5, NCOA1, CA12, PRDX1, ZNF609, TMOD3, EIF3I, FLNB, BRF1, STK39,
SURF4, SEC23A, GPBP1, MDFIC, MCU, RNF149, TMEM164, LGR4, TTC7A, TPD52, MAP7, PDK4, WRN, CCNI, RPL19, SERPINA2, PARD3B, CUX1, LOC112694756, UCK2, NFATC2IP, SND1, FAM107B, ARID4B, LYRM4,
RAP1B, TPX2, PITPNA, SNRPB, RAP1GAP, NEDD4L, CCT2, IMMP2L, TGFBR2, HSP90AA1, NUP153, RNF19A, SMC5, DDX46, LMNA, EPB41L1, RPL39, PLEKHA7, PTMS, NLN, MIPOL1, LDHA, ANXA2, ST6GAL2, TTC17,
IQGAP2, FBXO17, LARP1B, POU2F1, DENND4A, COX8A, ZNF638, ZMYM4, CERS6, ANLN, TOP2A, USP32, PKP4, RCOR1, SRPK1, NCOA3, PKN1, KRT8, CUL3, CSNK2A2, PRKCA, CALM1, TCF20, AKR1C3, TBL1XR1

Gene list: A549 BELINOSTAT 1ΜM 72H
